# Chlorhexidine (diacetate)_Hs 766T

Organism: Homo sapiens
Source: Harmonizome dataset Tahoe Therapeutics Tahoe 100M Perturbation Atlas
Set type: drug perturbation
Association: gene-drug perturbation associations by differential expression of gene following drug perturbation
Measurement: gene expression by RNA-seq

Chlorhexidine (diacetate) perturbation in Hs 766T cell line (Tahoe Therapeutics)

Increased expression (100):
FLNB NDRG1 TRIO CEMIP GPRC5A MYH9 MYOF FOXO1 MEF2A DOCK5 BCL2L1 SMAD3 EFHD2 RIN2 ESYT2 BLCAP MSN PPFIBP1 TGM2 CLU PRELID2 TPM3 SLK NRG1 DHRS3
PLEC CD44 ITGA2 SLC6A6 NCOR2 ENO1 SULF1 MCL1 CAPRIN2 FNDC3B CTNND1 UACA ANKRD33B MBNL2 NRIP1 LAMA5 PDLIM1 PTPN1 HSD17B2 CMIP NAB1 DDX60L TINAGL1 PLAT KIAA1217
SEPTIN9 ITGA3 NFATC2 NAMPT NEK7 AKAP9 EFNA5 LOXL2 ITCH DOK5 KCNK1 AOPEP ARHGAP21 KTN1 IFITM1 ANXA11 PLEKHA1 METTL15 HNRNPA1 DST PCCA EPHA2 LNPEP PODXL KIF16B
SLTM APLP2 TSC22D1 KLF7 EZR ITGB4 SLC2A1 EHBP1L1 ARHGAP23 DGKD CD59 KDM7A ANXA1 P4HA1 FOXP1 KMT2E ARRDC3 SOX13 RPL3 SLC45A4 RERE SYNJ2 CD47 FLNA YBX3

Decreased expression (100):
TIMP3, CD55, GAPDH, TPT1, PTMA, INTS6, HSPA5, RPS24, AHNAK, SLC35F3, S100A10, RPS6, RPS21, KCNMA1, STC1, ALCAM, POTEF, GNAS, RIGI, ABI3BP, GBE1, PLS3, TMSB4X, LMO7, IFIT2,
IARS1, RPS25, YWHAB, GRB10, SOD2, EIF4G3, RPL34, HMGA2, PRSS23, HSPH1, IRF2BP2, GNB1, H1-0, VDAC1, STAU1, TMSB10, ACTG1, RPS8, ARPC5, FNDC3A, RPLP0, PALLD, LAMC2, PSD3, SQSTM1,
PPDPF, SCD, RPLP2, CAV1, HIVEP1, ZC3HAV1, RPLP1, HSP90B1, PDE4D, BZW1, TOP1, LRP1B, ABTB2, WARS1, RPS23, PMAIP1, WASF2, GARS1, RPL7A, RPL12, ATP1B1, CCND1, HMGB1, RPL19, RTN3,
ZMYND8, FTH1, RPL27A, CAVIN1, ARF1, THBD, RPL8, SLC25A36, UBC, SULF2, ZSWIM6, MARCKS, ANO1, IFIT3, CAPN2, RCOR1, MT1E, HSP90AA1, SLC5A3, ZNFX1, ABLIM1, RALY, RPS16, SAMD9, IER3
